Set: CRCGN014_HEPG2_24H:M24
Species: Homo sapiens
Database: Harmonizome dataset Carcinogenome Chemical Perturbation Carcinogenicity Signatures
Description: UnTrt perturbation at 24 h in HEPG2 (Carcinogenome)
Set type: small molecule perturbation
Association: gene-small molecule perturbation associations by differential expression of gene following small molecule perturbation
Measurement: gene expression by L1000 assay

Increased expression (18):
- MAP7 (microtubule associated protein 7)
- ATP11B (ATPase phospholipid transporting 11B (putative))
- AMDHD2 (amidohydrolase domain containing 2)
- CIAO3 (cytosolic iron-sulfur assembly component 3)
- ADGRE5 (adhesion G protein-coupled receptor E5)
- MYLK (myosin light chain kinase)
- HERC6 (HECT and RLD domain containing E3 ubiquitin protein ligase family member 6)
- IDE (insulin degrading enzyme)
- EGF (epidermal growth factor)
- CCL2 (C-C motif chemokine ligand 2)
- KIFBP (kinesin family binding protein)
- PACSIN3 (protein kinase C and casein kinase substrate in neurons 3)
- PPP1R13B (protein phosphatase 1 regulatory subunit 13B)
- SHC1 (SHC adaptor protein 1)
- SCGB1D2 (secretoglobin family 1D member 2)
- CHEK2 (checkpoint kinase 2)
- BIRC2 (baculoviral IAP repeat containing 2)
- DMTF1 (cyclin D binding myb like transcription factor 1)

Decreased expression (12):
- ZNF586 (zinc finger protein 586)
- TLR4 (toll like receptor 4)
- FGFR4 (fibroblast growth factor receptor 4)
- GDF15 (growth differentiation factor 15)
- MACF1 (microtubule actin crosslinking factor 1)
- PPY (pancreatic polypeptide)
- RPS5 (ribosomal protein S5)
- ATP6V1D (ATPase H+ transporting V1 subunit D)
- LSM5 (LSM5 homolog, U6 small nuclear RNA and mRNA degradation associated)
- MALT1 (MALT1 paracaspase)
- GNAS (GNAS complex locus)
- ICAM3 (intercellular adhesion molecule 3)
